# Recruitment Cpg Islands Rna-Seq Differentiation GSE58017 1

Organism: Mus musculus
Source: Enrichr library RNAseq Automatic GEO Signatures Mouse
Set type: genes differentially expressed between conditions of a GEO RNA-seq study

Up-regulated or higher (250):
Ctsc Ppfibp1 Ogfod1 mt-Nd3 Galk1 Ipo4 Tuba1b Cog2 Plod1 Dctd Pinx1 Ufsp2 Vsig10 Mvb12a Samd11 Decr2 Dad1 Kbtbd7 Gipc2 Sucla2 Itm2b Ap1ar Zfp213 Isoc1 Ddx49
Sting1 Exoc8 Taf1c Tnfrsf1a Ap5m1 Cnep1r1 Ndufa13 Islr2 Galnt6 Gm4294 Sox7 Osgep Magohb Cenpa Fcsk Myd88 Fmr1nb Ndufb7 Srp54a Fam32a Fv1 Cfap20 Sntb2 Dbi Casp3
Psen2 Rpl29 Mipep Pttg1 Atp13a1 Zfp874a Ptgs1 C1qtnf12 Pbk Nup58 Ap1s3 Ctsb Rpl30 Klhdc4 Rpl18a Ipo9 Gpat3 Lacc1 Miip Nfatc4 1700123O20Rik Cyld Ift27 Prmt5 Tmt1a
Wdhd1 Asah1 Myo9b Ostc Erdr1x Polr3d Haus4 Lrrfip1 Kcnb1 Cope Zfp869 Psme3ip1 Rnaset2b Ocln Dgkh Smim7 Rcbtb1 Poldip3 Hsdl1 Mon1b A930004D18Rik Paqr8 GM20388 Fbxo44 Eno1
Anapc10 Gadd45gip1 Epas1 Ap1g1 Def8 Ptp4a3 Reep4 Zfp276 Irak4 Smad7 Gins3 Hprt1 Stard5 Colgalt1 Fam131c Vrk2 Pla2g15 Gcdh Mtmr9 Pdpn Rpl15-ps3 Uba52rt Gata4 Tox4 Nlrp5-ps
Gnal Psmb5 Farsa Fermt2 Iffo2 Trappc2l Gnb1l Nedd8 Capza1 Gmpr2 Rnf181 Plod2 Cfap53 Mppe1 Gsto1 Sdhc Tm9sf1 Ncoa4 Mdp1 Fanca Tbx3 Tcf25 Kifc3 Pik3r1 Ttll4
Pdf Slc25a37 Cacna2d1 Nrg2 Uap1 Sox13 Mri1 Pkn1 Ajuba Afg3l1 Lrpap1 Fabp3 Gas2 Mcat Ppp2r5a Gm9256 Dcaf11 Casp8 Eno3 Acadl Polh Mcee MARC2 Slc38a3 Lama1
Rint1 Rabl2 Srgn Cmtm4 Eef1akmt1 Gan Nfib Ap1m1 Cog8 Lancl1 Coq9 9930012K11Rik Oxa1l Ptk2b Armh4 Uevld Dusp12 Gins2 Alg9 Niban1 Sf3b3 Fancf Mpzl2 Chmp1a Isyna1
Tfpi Tmem51 Wdr86 Ehbp1l1 Gtf2f2 Cyb5b AI464131 Ckap4 Mtrr Zc3h18 Kdelr3 Nfat5 Efcab11 Orc6 Mgat3 Pgls Wfdc2 Hsd17b7 Rab8a Siae R3hcc1 Acad8 Slc39a14 Rfwd3 Htatip2
Fkbp8 Tbc1d8 Steap1 Rpl3 Pik3c2b Sin3b Snx24 Cacna1a Nrg1 Atf6 Myo7a Ftl1 Dhrs1 Fbxo34 Tns1 FUT10 Pus7l Herpud1 Heatr5a Pmaip1 Esd Sfxn1 Dtd2 Cmc2 Cox4i1

Down-regulated or lower (250):
GM21750, Rpl30-ps9, Uchl1, Ncan, Clstn3, Gm28438, Glo1, Fbxl19, RP23-74O12.6, Usp17le, Ube2k, Rplp0-ps1, Glo1-ps, Atxn7l3, Uspl1, Sfmbt2, Fuz, Rnd1, Gm5987, Tnfrsf22, Serpine1, Arhgap45, Impact, Gm45038, Rad52,
Rassf9, Rpl15-ps6, Gng3, Mcts2, Mrpl48-ps, Gm14165, Mapk3, 6030458C11Rik, Stat2, GM10717, Rnf207, Ftl2-ps, BC052040, GM10800, Dhtkd1, Gpat2, Akna, Acap3, Snx29, Gm12183, Rhox5, Klhl13, Cox7a2l, Atf7ip, Alyreffm16,
P2rx3, Slc38a6, Dnah8, Camk2b, Gm42669, Rtl1, Gm12191, Zfp264, Tmc5, Myh14, Gm13456, Ddx3y, Gm11478, Ccnl2, Spr-ps1, AC152063.15, D2hgdh, GM10801, Spast, Tex19.1, Gm15280, Gm5869, Ptch1, Ech1, Zbtb12,
Gm6916, GM10718, Eno1b, Ralgps2, Zfp697, Gm9625, Bbs9, Gm14414, Igf2bp1, Gm2974, Ermard, Armc9, Tdg-ps, Hexd, GM9864, Sohlh2, Dtx2, Zfp444, Klk8, Sms, Gm7993, Cd59a, Gm6394, Gm12245, Gm3375,
Gm5855, Gm14150, Eef2kmt, Srpk2, Eif2ak1, BC024978, Sumf2, Hmgcs1, Sash1, Gpank1, Ddx25, 9430015G10Rik, GM10719, RP23-74O12.8, Ncoa4-ps, GM11168, St13, Pnpla8, Oas3, Inpp5d, GM21738, Mtor, Tuba3a, Dcdc2c, Gm21742,
Alyreffm14, Crmp1, Smarcc1, Gm11868, Gm8199, GM21293, 1810009A15Rik, Alyreffm15, Gm6123, Kif24, Alyreffm13, Rps7-ps3, Alyreffm17, Scly, Capza1-ps1, Zbtb48, Neurl1a, Rtraf-ps, Oxr1, Gm21596, Peg10, Ddb1, Gm14121, B4galt6, Hdac1-ps,
Gab1, Fxyd6, Amd2, Dnd1, Traip, Smyd1, Gm12099, Marf1, Sfi1, Rnf26rt, Gm15645, Tmem72, Chn1, Ppfia4, Gm8022, Tom1l1, Mmel1, Ubash3a, Gm10653, Rplp1rt, Alox5ap, Snrnp200, AC149090.1, RP24-560O24.2, Arhgap30,
Cbx7, Ppp1r36dn, Sema6b, Bhlhe41, Pla2g1b, Clk2, Fbxo45, Ift57, Tprg1l, Ftl1-ps1, Smoc1, Rpl3-ps1, Klf13, Gid4, AC132444.6, Eif3s6-ps4, Tspo, Crip1, Hmgxb4, Uty, Usp54, Gm8210, Sgip1, Zbed4, Hmga1b,
Cops6, Zscan4f, GM10721, Zbtb22, Tuba1c, Gm11400, Prdm4, Igsf23, Sptan1, Gm13841, Gm8276, Tdg-ps2, Hddc3, Hey1, Gm12901, Slc38a4, Sptbn2, Atp10d, Rps2-ps10, Rbak, Dbp, Eif4a3l1, Frem2, Acly, Zscan4e,
Gmcl1, Rimklb, Slc4a5, Ndufa6, Srcin1, Armc10, Gm4735, Tcstv2b, Prkcq, Gm13123, Gm8730, Vat1, Eif3s6-ps2, Uqcc3, Hmgb1, Noct, Gm7972, Mtus2, Mettl27, Arhgap8, BC026585, Adam23, Mid1, Rabggtb, Slc2a5

Study: GSE58017
